Organism: Mus musculus
Source: Enrichr library Drug Perturbations from GEO 2014
Set type: genes differentially expressed after treatment with a drug or compound
Resource: http://www.ncbi.nlm.nih.gov/geo/

Up-regulated or higher (520):
1110038F14Rik, 1500035N22Rik, 1700058G18RIK, 2310033P09Rik, 2410018L13Rik, 4930429B21Rik, 5830417I10Rik, 7120432I05Rik, Abhd17a, Abi3bp, Abraxas1, Actn1, Acvr1c, Acvrl1, Adamts3, Adamts4, Adat2, Adgrl2, Adora2a, Adra2c, Aff3, Ago4, Aif1, AK129341, Akt2,
Ankrd49, Apcdd1, Arhgap20, Arhgap29, Arhgap33, Arhgdib, Arhgef2, Asic4, Aspa, Atf1, Atp5f1e, Atp5mg, Atp5mk, AU019823, Aven, B3galt2, Bahd1, Baz1a, BC046404, Bcl11a, Bcl11b, Begain, Bend3, Bglap, Bglap3,
Bmal1, Bmp3, C030034I22Rik, Cacnb1, Cacnb3, Cacng3, Carnmt1, Catspere2, Cavin3, Cbr3, Ccdc12, Ccdc137, Ccdc142, Cckbr, Ccng2, Ccno, Ccr5, Cd34, Cd93, Cdc42ep1, Cdc42ep2, Cdc42ep3, Cdh5, Cdh9, Cdkn1b,
Ceacam1, Chmp3, Chrm1, Chrm4, Chst1, Cideb, Cited4, Cldn12, Cldn5, Cmss1, Cnr1, Cntnap3, Cobl, Coch, Commd9, Cops3, Cox17, Cox7b, Cr1l, Crabp1, Creb5, Csprs, Cwc22, Cx3cr1, Cxcl12,
Cxcr4, Cyb5a, Cyb5r4, Cyba, Cyp2a5, Cyp2s1, Cyth4, D17H6S53E, D3Ertd751e, D430041D05Rik, Dact2, Dact3, Dbpht2, Dcaf17, Dclk3, Ddit4l, Ddx11, Degs2, Dennd4a, Dhrs3, Dkk3, Dlgap2, Dnah6, Dnajc13, Dnajc19,
Dok5, Drd1, Dtnb, Dyrk2, Edf1, Eeig2, Efcc1, Efhd2, Efnb2, Egfl7, Elob, Emcn, Eng, Entpd1, Eogt, Ephb6, Ephx4, Epor, Erbb3, Extl1, Eya1, Faap24, Fam114a1, Fancl, Fcho1,
Fgf13, Fgf3, Flt1, Foxo1, Foxp1, Frem2, Frmd4b, Frrs1l, Fus, Fzd10, G530011O06Rik, Gabrd, Gask1b, Gbp2, Gbp3, Gbp4, Gbp5, Gbp7, Gdpd3, Glcci1, Glt1d1, Gltp, Gm10644, Gm12669, Gm13375,
Gm13884, Gm15772, Gm266, Gnal, Gnb4, Gpr139, Gpr173, Gpr27, Gpr52, Gpr6, Gpr84, Gpr88, Gprin3, Gramd2b, Grap, Gtf2e1, H1f10, H1f5, H2-Q2, H2ac25, H2ax, H2bc24, H2bc6, H3c1, H3c11,
H3c13, H4c4, Hapstr2, Hcls1, Hes5, Hey1, Hhip, Hint1, Hivep2, Homer1, Hpcal4, Hras, Hs3st2, Hs3st5, Hspb1, Ier5, Ifi44, Ifitm3, Ift27, Igfbp4, Igsf21, Il17ra, Il34, Impa2, Inf2,
Inhba, Inka2, Insc, Ipcef1, Irf2bpl, Irgq, Isg20l2, Itga5, Itga7, Itga9, Ivns1abp, Jag1, Jcad, Jmjd1c, Kcnh3, Kcnh4, Kcnj4, Kcnv1, Kdr, Kif17, Klhl2, Klhl9, Kremen1, Krtap4-1, L3mbtl4,
Lamtor1, Lcmt2, Lgals3, Lin54, Lmo2, Lmo4, Lonrf1, Lpl, Lrrk1, Lsm10, Lxn, Ly6a, Lztfl1, Maf, Magef1, Man1a, Maneal, Map3k13, Map6d1, Mapk11, Mboat1, Mcrs1, Med4, Mela, Mettl18,
Mien1, Mir188, Mir219a-2, Miso1, Mkx, Mlip, Mmp17, Mpc2, Mpped1, Mrfap1, Mrpl20, Mrpl42, Mrps11, Mrps21, Msantd3, Mtag2, Mterf2, Mycn, Myd88, Myo3b, Nabp1, Nacad, Nck2, Ncln, Ndnf,
Ndst3, Ndufb6, Ndufb9, Ndufs4, Nenf, Neto1, Neu2, Neurod6, Nfyb, Nipal4, Nkd1, Nol7, Npl, Npy, Npy1r, Nr2e1, Nr4a2, Ntng2, Nudt16, Olfm1, Opalin, Id3, Or6c8, Osbpl8, P2ry13,
Pcdhb2, Pcdhb6, Pcp4l1, Pdgfrb, Pdss2, Phf10, Phldb1, Phospho1, Pim1, Pip4k2c, Pip5k1c, Pisd-ps1, Plcb3, Plekho2, Plk2, Ccn3, Plxnd1, Pnp2, Podxl, Polr1d, Rbp4, Polr2h, Pomp, Pou3f3, Pou3f4,
Ppp1r14a, Ppp1r1a, Pradc1, Prag1, Pramel27, Prdm8, Prkd3, Prom1, Prr23a1, Prr7, Prrt1, Ptpmt1, Ptpre, Ptprv, Tns1, Rab11b, Rab15, Rap1gap2, Rarb, Rasgef1a, Rasgef1b, Rasgef1c, Rasgrp2, Rasgrp3, Rasl11b,
Rem2, Rgs10, Rgs20, Rgs4, Rgs5, Ric8b, Cck, Rlbp1, Rmp24, Rnf19b, Rny1, Rny3, Rpl15, Rpl29, Rpl31, Rpl34, Rpl38, Rplp0, Rps24, Rps6ka3, Rspo2, Rxrg, S100a16, S100a6, Satb2,
Scaf1, Scara3, Semp2l2b, Serpina9, Sertad4b, Sf3b4, Sgk2, Sgk3, Sgsm2, Sh2d5, Sh3bgrl3, Sh3rf2, Shb, Shtn1, Siglech, Slc16a6, Slc16a7, Slc17a7, Slc22a8, Slc25a46, Slc30a3, Slc35d3, Slc38a5, Slc40a1, Slf1,
Slx4ip, Smdt1, Smpdl3b, Snca, Sncaip, Snhg1, Snora75, Snord32a, Snord34, Snord49b, Snord55, Snord57, Snrpe, Snrpg, Sntg2, Sox10, Sox18, Sox9, Sp100, Spata2l, Spi1, Spred1, Spryd4, Sptbn2, Srcap,
Srsf12, Ss18, Sstr4, St6gal2, St6galnac5, Stat6, Sting1, Stk32a, Stx1a, Sv2b, Syndig1l, Syngap1, Syt4, Syt6, Taf6l, Tamalin, Tap1, Tbc1d7, Tbr1, Tctn3, Tdrp, Tek, Tgfa, Thbs4, Tle4,
Tlx1, Tma7, Tmem178, Tmem198, Tmem42, Tmem68, Tmem98, Tmub1, Tnfrsf19, Tor2a, Tpd52, Trim59, Trim65, Trio, Triqk, Trmt61a, Trpc6, Tshz3, Tssc4, Ttc9b, Ttl, Txn1, Tyro3, Ube2i, Uck2,
Uqcr11, Vipr1, Vpreb1a, Vsir, Vtn, Vxn, Wnt2, Wnt7a, Wwc1, Xbp1, Zeb2, Zfp217, Zfp36l2, Zfp580, Zfp617, Zfp664, Zfp706, Zfp879, Zswim5, Zswim6

Down-regulated or lower (476):
1700086D15Rik, 2610005L07Rik, 3010085J16Rik, 6530402D11Rik, A2m, A330023F24Rik, A730017L22Rik, AB041803, Abca4, Abtb3, Acp1, Acss3, Adam4, Adamts1, Adamts9, Adipor2, AF357355, Agbl4, Agt, Ahi1, AI503316, Ak7, Amy1, Ankfn1, Ankrd26,
Ankrd55, Ano5, Hap1, Apold1, Aqp1, Arhgap18, Arhgap36, Arl4d, Arln, Arrdc3, Atad2b, Atg4a, Atp10d, Atp11a, Atp11c, Atp13a4, Atp7a, AW551984, AY512949, Azin1, Baiap3, Bbox1, BC005561, Bcat1, Bcl2l1,
Bcl6, Bltp1, Cab39l, Cacng5, Calb2, Calcr, Calml4, Camk1g, Camta1, Capsl, Castor1, Catip, Cavin2, Cbln1, Cbln4, Cc2d2a, Ccdc117, Ccdc136, Ccdc141, Ccdc171, Cd63, Cdc37l1, Cdh19, Cdkl1, Cdkn1a,
Ces3a, Cetn4, Cfap300, Cfap43, Cfap44, Cfap57, Cfap61, Cfap65, Cfap69, Chga, Chic1, Chrm5, Clcn5, Cldn1, Cldn2, Clic6, Clk1, Clmn, Clxn, Cmtm3, Cntn6, Col8a1, Cpne7, Cpq, Cripto,
Csmd3, Cspp1, Ctps2, Ctxn3, Cyp4f15, Dab2, Dbndd1, Dclre1b, Dcn, Ddit4, Dgkk, Dlk1, Dlx1, Dmpk, Dmxl1, Dnaaf10, Dner, Dpp6, DQ267101, DQ267102, Drc3, Drc7, Dscam, Dusp1, Dyrk3,
Dzip1, Ece2, Ecrg4, Ehd1, Lbp, Emb, Endod1, Enpp2, Ephx1, Epn3, Ercc6l2, Ermard, Errfi1, Etnppl, Ewsr1, F3, F5, F730043M19Rik, F830212C03Rik, Fads3, Fam13a, Fbn1, Fdft1, Filip1l, Fkbp5,
Flvcr1, Folr1, Fos, Frmpd1, Fxyd1, Fzd4, Gabrb1, Gabrg1, Gabrq, Gadd45a, Gadd45g, Gal, Rgs16, Gjb6, Glp1r, Glra1, Glra2, Glra3, Gm10048, Gm11992, Gm20274, Gm5115, Gm9911, Gpc3, Gper1,
Gpr101, Gpr149, Gpr161, Gpr165, Gpr3, Gpx3, Gpx8, Grik1, Grin3a, Gsdme, Ngb, H4c9, Hells, Herpud1, Hif3a, Hint2, Htr2c, Htr7, Ifitm2, Igf2, Igfbp2, Igsf1, Ikzf2, Intu, Iqub,
Irs4, Islr, Itih3, Itpk1, Itprid2, Kansl1, Kbtbd8, Kcna5, Kcnc2, Kcnd3, Kcne2, Kcnj16, Kl, Klf15, Klhdc7a, Kndc1, Laptm4b, Lfng, Lgals3bp, Lifr, LOC100045026, Lonrf3, Lrp3, Lrrc23, Lrrc8a,
Lrrk2, Lurap1l, Map3k15, Map3k6, Mc4r, Mertk, Mest, Met, Mfrp, Mfsd2a, Mgme1, Mir153, Mir194-2, Mir212, Mir29b-2, Mir29c, Mir325, Mir337, Mir344-2, Mir377, Mir379, Mir382, Mir384, Mir411, Mir421,
Mir433, Mir540, Mir665, Mir697, Mirg, Mix23, Mns1, Morn2, Mr1, Mrap2, Mrpl1, Msx1, Myo5b, Nap1l1, Nbeal1, Net1, Nfkbia, Nme5, Nnat, Arc, Nostrin, Nova1, Npas4, Npr3, Npy2r,
Nqo2, Nr2f2, Nr4a1, Nr4a3, Nrp2, Nt5c3, Nt5e, Ntng1, Nts, Nubpl, Nxn, Nxph1, Nynrin, Ogn, Oprl1, Or52b2, Or5d45, Otx2, Oxt, Pak3, Pcbd1, Pcdh15, Pcolce, Pcolce2, Pdk4,
Peg10, Per1, Phactr2, Phactr4, Pip5k1b, Pkp2, Plat, Plcb4, Plekhf1, Plin4, Plpp4, Pmaip1, Pnck, Pnma3, Pnoc, Pnpla2, Pnpla7, Pofut4, Polr3e, Pon3, Postn, Potefam3a, Ppp1r2, Ppp1r3g, Ppp2r1b,
Prelp, Prlr, Prr5, Psme4, Pten, Ptgds, Ptpdc1, Ptpn3, Pxdn, Rasd1, Rbm47, Rbm48, Rbmx2, Rbp1, Rdh5, Relt, Resp18, Retsat, Rhoj, Rhou, Rhpn2, Rit2, Rmrp, Rnd3, Rnf128,
Rnf152, Rnf7, Rnu2-10, Rps3a1, Rrp8, Rsph4a, Rsph9, Sack1d, Sap30, Scarna17, Sec24a, Selenoh, Selenok-ps1, Serinc2, Sgk1, Sh3d19, Shd, Shox2, Sik1, Slc12a2, Slc13a4, Slc16a9, Slc17a6, Slc25a13, Slc25a18,
Slc29a4, Slc2a1, Slc2a12, Slc35g2, Slc38a2, Slc4a2, Slc4a5, Slc5a3, Slc7a11, Slc7a3, Slc7a6, Slc8a1, Smim3, Smim48, Sncg, Snora16a, Snora23, Snora34, Snord14d, Snord14e, Snord22, Snord8, Snx24, Xdh, Sos1,
Sostdc1, Sparc, Spef2, Spint2, Spns2, Stard13, Steap2, STXBP3A, Sulf1, Sult1a1, Syt10, Szt2, Tbrg3, Tceal1, Tcf7l2, Tcim, Tcn2, Tcte2, Tenm1, Tgfb2, Tgfbr3, Thoc2l, Timp3, Tiparp, Tmem255a,
Tmem72, Tmt1a3, Tmtc2, Tox2, Trappc13, Trh, Trib1, Trp53inp1, Trpc4, Trpm3, Trpv4, Tsc22d3, Tspan33, Txnip, Ubr5, Ubxn7, Ucp2, Unc119, Unc5d, Usp54, Utp14b, Vamp1, Vangl1, Vwa3a, Vwc2l,
Wdr6, Zbtb16, Zc3h12c, Zcchc12, Zdbf2, Zfand4, Zfp189, Zfp410, Zfp420, Zfp423, Zfp488, Zfp53, Zfp534, Zfp57, Zfp7, Zfp87, Zfp933, Zfp954, Zfp991, Zic1, Zic2, Zic3, Zic5, Zim1, Zim3,
Zswim3

Set: morphine mus musculus gpl6246 gse17731 chdir
Study: GSE17731
